STK16
Homo sapiens, Harmonizome dataset LINCS L1000 CMAP CRISPR Knockout Consensus Signatures

serine/threonine kinase 16.  (NCBI Entrez Gene Database, 8576)

Link: https://ncbi.nlm.nih.gov/gene/8576
Set type: gene perturbation
Association: gene-gene associations by differential expression of gene A following perturbation of gene B
Measurement: gene expression by L1000 assay

Increased expression (250):
RPS4Y1, PCNA, EIF1AY, AHNAK2, CXCL13, FGG, KDM5D, S100A9, TOX3, FGB, HMGCS1, LCK, TXNDC9, CCL20, CITED2, CFB, GREM1, VEGFA, BCL2A1, MMP1, CD46, CD58, GRB7, GCH1, PERP,
TUBB2A, CXCL11, CST7, ADM, CEACAM5, RSAD2, DSG2, LXN, XAF1, MMP12, AMACR, S100P, CCL19, IKZF1, TYMS, IFI44L, EAF2, GCK, TGFA, CKS2, FIS1, CYP1B1, ISG20, CXCL1, HOPX,
HSPA2, PLOD2, IDO1, TRIB2, FYB1, F5, PRDX2, NVL, CHMP5, S100A8, RASGRP1, CASP7, PHLDA2, LTF, FXYD3, INHBA, CEMIP, CYB5A, TNC, SPOCK1, SKIC8, HAL, LAMP3, ADAMDEC1, UBE2L6,
GZMA, NTS, SERPING1, IFI27, ISG15, LBH, INSM1, RPL36, ADA, BPHL, SCEL, OAS1, SLAMF7, TBC1D4, SOD2, GUCY1A1, SAT1, HBD, RARRES1, USP18, PGAP3, IL7R, BAG2, SLC5A6, PLGRKT,
OPN3, MSMB, FKBP1B, DDX3Y, MFAP5, SLC38A6, CXCL5, RGS10, SLC22A3, PIN1, RPS27L, TCIM, CPM, TRIM22, UGP2, PDCD10, DEGS1, CENPU, TSPAN4, SYBU, MX1, CDH17, CYP24A1, TNFAIP6, CD2,
GPX1, TGM2, PTGS2, VAMP5, CD38, HERC6, TSEN2, IFIT1, TMEM176A, IL18, PLA2G7, SLC44A4, CHCHD7, DSP, SNCA, HPGDS, S100A12, VPS4B, N4BP1, YPEL5, NKG7, BCL11B, IGSF6, RAPSN, AQP9,
IL1RN, CALB1, KRT6A, STK26, TBCA, POLR1D, STOM, QPCT, KCNS3, IFIH1, LYRM4, MS4A4A, ADH1B, HP, CPA3, PSPC1, CD52, TNFAIP8, PLA2G4C, PCLAF, FAXDC2, HMGB3, ZNF91, IFIT3, ERMP1,
RORA, CEP57, TXN, CD8A, CEACAM6, CXCL8, C1D, NFE2L3, SLA, DNASE1L3, ASS1, OAS3, GSTZ1, IFITM1, LY96, GZMB, APOC1, ATF3, MMP9, CD59, AGTR1, CALD1, IGFBP3, ALDH3A2, TMEM158,
GINS1, SLC6A14, TMEM176B, SNHG32, LIMK2, CST1, FKBP11, CD2AP, CCL8, CXCL9, HSD11B1, JAG1, AKT1, MOSPD1, PLCB4, DEPP1, LPAR1, PAK1, TMEM140, POLE2, CD84, DNAJC12, FAM30A, GNG10, HTR2B,
NPTN, TXNL1, HIGD1A, TFR2, RND3, KMO, GSTO1, USP9Y, MRPL57, SMCO4, SCO2, ENO2, LSM5, GALNT2, ABCC4, ZKSCAN1, CXADR, ZNF544, DNAJB9, CCL5, TTC9, TFPI, ZFAND1, CRTAM, NRBF2

Decreased expression (250):
XIC, DHRS2, CDC42, MEF2C, RHOBTB3, NTRK2, FGFR3, NPTX2, PPP1R3C, CA2, BHLHE41, FRZB, IFT57, WLS, LAMP5, KCTD12, STC2, ESR1, ZFPM2, CCP110, GPC3, HMGCS2, THBS4, EEF1A2, TTN,
SIRT3, TNNT1, AHNAK, TMT1A, LGALS1, MECOM, PMM2, SYNE3, DDR2, ERBB4, TPBG, CDKN2C, MYBPC1, ABAT, PDE4B, MMP2, TNNC1, FBP1, KRT14, DMD, KIF20A, PEG10, CX3CR1, TMEM243, GSTA1,
FGFR1, ELN, DLK1, BEX1, ZNF423, ACTC1, CRABP2, TSPAN7, SPINK1, WFDC2, VDAC1, SCUBE2, TFF1, MYOT, HACD3, SCGB2A1, FBXO21, ZNF106, CYP4B1, GPRC5B, GPM6A, FBN2, TACSTD2, VTCN1, MATN2,
TNS3, PPARG, PFKFB3, MPPED2, NHERF1, PKIA, PTN, COPS7A, ITGA6, NLGN4X, COL9A3, TWIST1, SOX17, IL6ST, COL6A1, GFAP, ATP1A2, EHD3, CKM, LMO2, WWC1, GLT8D2, FOLR1, PER3, PRKCA,
DDX42, FAM107A, PIP4K2A, SPARCL1, GNA13, ITGBL1, FCGBP, PPFIBP2, NOTCH2, PRKD3, GRB14, SGK1, NDNF, ALDH3B2, ANXA10, MYL1, PRKAR2A, ZEB1, SLIT2, ACTA1, CSF1R, FABP4, F13A1, ESYT1, LOXL2,
NLRP2, TNNI1, EMP2, SOBP, PSAT1, KRT17, DYRK3, GDE1, ZW10, CD93, SYNM, HYOU1, ID3, MYL2, TNNC2, SRSF1, OMG, MAGED2, PABPC4, SPRY2, HEY1, RAB4A, CADM1, CDV3, SUSD4,
TBC1D9, PLEKHM1, AK5, UGT2B28, LRRC17, ACLY, CPB1, DLD, U2AF1, RNASET2, CANX, S100A10, KLHL41, ZIC1, LEPR, STK10, WDR19, EZR, TENT4A, KRT5, HNRNPD, HSPA9, PDGFD, ZFHX4, PRSS21,
ALOX5, MB, MGP, SLN, EIF2S3, HK2, MYLK, CDCA3, PCSK1N, PEG3, SEMA6A, CDH2, COLGALT2, FBLN5, BCAP31, HOMER1, HERC2, NR2F1, CLCN4, ATP2B1, DIAPH1, PIP, IRAK1, NAV2, ADD3,
P3H2, QKI, SDHA, CASP2, PRPF4, FOXF2, APH1A, SRPX, AMOTL2, CLEC2B, AGPAT5, DYRK2, GABRE, ITM2A, MRC2, FABP7, PNMA8A, ATXN7L3B, TPPP3, PSMD12, ARNT2, RFX5, OLFML2A, DDX3X, CD74,
AUTS2, GNAO1, SLC39A6, ZNF395, PWP2, ST3GAL5, PLXNA2, CHD4, SLC25A13, ANXA2, SOX10, COL9A2, GSTM3, CSRP3, ATAD2, HUWE1, ZC2HC1A, MYOZ2, HBB, SEC61A1, SREK1, RNH1, HOXD1, RADX, GATA4
